# CPC008 A375 6H-vu0410183-2-10.0

Organism: Homo sapiens
Source: Enrichr library LINCS L1000 Chem Pert
Set type: genes differentially expressed after treatment with a drug or compound
Resource: https://clue.io/

Up-regulated or higher (90):
- ADAM18 (ADAM metallopeptidase domain 18)
- CCDC91 (coiled-coil domain containing 91)
- IFI44L (interferon induced protein 44 like)
- CAPG (capping actin protein, gelsolin like)
- GHRHR (growth hormone releasing hormone receptor)
- GRN (granulin precursor)
- FMO2 (flavin containing dimethylaniline monoxygenase 2)
- PLS1 (plastin 1)
- CYB561 (cytochrome b561)
- CASC3 (CASC3 exon junction complex subunit)
- AP2S1 (adaptor related protein complex 2 subunit sigma 1)
- PLCE1 (phospholipase C epsilon 1)
- BCLAF1 (BCL2 associated transcription factor 1)
- ARHGAP35 (Rho GTPase activating protein 35)
- HLF (HLF transcription factor, PAR bZIP family member)
- LAP3 (leucine aminopeptidase 3)
- CAV1 (caveolin 1)
- CLDN7 (claudin 7)
- GHR (growth hormone receptor)
- ATP6V1E1 (ATPase H+ transporting V1 subunit E1)
- ATP2B3 (ATPase plasma membrane Ca2+ transporting 3)
- SIRT3 (sirtuin 3)
- HOMER2 (homer scaffold protein 2)
- CNOT3 (CCR4-NOT transcription complex subunit 3)
- NKAPD1 (NKAP domain containing 1)
- KRT4 (keratin 4)
- UBE2C (ubiquitin conjugating enzyme E2 C)
- AKT1 (AKT serine/threonine kinase 1)
- GTF2H3 (general transcription factor IIH subunit 3)
- XRCC4 (X-ray repair cross complementing 4)
- CD44 (CD44 molecule (IN blood group))
- ARHGEF3 (Rho guanine nucleotide exchange factor 3)
- APOE (apolipoprotein E)
- COLGALT2 (collagen beta(1-O)galactosyltransferase 2)
- FAIM (Fas apoptotic inhibitory molecule)
- HNF4G (hepatocyte nuclear factor 4 gamma)
- ISYNA1 (inositol-3-phosphate synthase 1)
- APC2 (APC regulator of Wnt signaling pathway 2)
- CTDP1 (CTD phosphatase 1)
- CLCNKB (chloride voltage-gated channel Kb)
- C5 (complement C5)
- RNH1 (ribonuclease/angiogenin inhibitor 1)
- HEMK1 (HemK methyltransferase 1, mitochondrial release factors N(5)-glutamine)
- PHKB (phosphorylase kinase regulatory subunit beta)
- CHMP1B (charged multivesicular body protein 1B)
- IGFBP1 (insulin like growth factor binding protein 1)
- GNB2 (G protein subunit beta 2)
- ADH5 (alcohol dehydrogenase 5 (class III), chi polypeptide)
- UTP14A (UTP14A small subunit processome component)
- MPIG6B (megakaryocyte and platelet inhibitory receptor G6b)
- PPFIBP2 (PPFIB scaffold protein 2)
- HNRNPAB (heterogeneous nuclear ribonucleoprotein A/B)
- NUP93 (nucleoporin 93)
- CNOT8 (CCR4-NOT transcription complex subunit 8)
- PDK3 (pyruvate dehydrogenase kinase 3)
- ADAMTS8 (ADAM metallopeptidase with thrombospondin type 1 motif 8)
- ATXN10 (ataxin 10)
- AURKA (aurora kinase A)
- BIRC2 (baculoviral IAP repeat containing 2)
- HSD17B11 (hydroxysteroid 17-beta dehydrogenase 11)
- CEP76 (centrosomal protein 76)
- NR4A3 (nuclear receptor subfamily 4 group A member 3)
- PLXDC1 (plexin domain containing 1)
- AASS (aminoadipate-semialdehyde synthase)
- ZNF148 (zinc finger protein 148)
- CAV2 (caveolin 2)
- ERG (ETS transcription factor ERG)
- CNPY2 (canopy FGF signaling regulator 2)
- AKR1B1 (aldo-keto reductase family 1 member B)
- HYMAI (hydatidiform mole associated and imprinted)
- CDKN2D (cyclin dependent kinase inhibitor 2D)
- KIF5C (kinesin family member 5C)
- ATP11A (ATPase phospholipid transporting 11A)
- GUF1 (GTP binding elongation factor GUF1)
- CRY2 (cryptochrome circadian regulator 2)
- NOSIP (nitric oxide synthase interacting protein)
- APEH (acylaminoacyl-peptide hydrolase)
- CENPS (centromere protein S)
- CCR9 (C-C motif chemokine receptor 9)
- ZC3H7B (zinc finger CCCH-type containing 7B)
- GAPDH (glyceraldehyde-3-phosphate dehydrogenase)
- PROM1 (prominin 1)
- UTP25 (UTP25 small subunit processome component)
- DAP (death associated protein)
- APBA1 (amyloid beta precursor protein binding family A member 1)
- SPR (sepiapterin reductase)
- STAMBP (STAM binding protein)
- RHOV (ras homolog family member V)
- CCDC144A (coiled-coil domain containing 144A)
- VWA7 (von Willebrand factor A domain containing 7)

Down-regulated or lower (16):
H2BC5, MELK, CAMSAP2, NPAS2, CHP2, CDC42EP4, LRP10, ACBD3, TAF6, AMDHD2, AQP7, OXCT1, ZC2HC1C, CAPZB, NHLRC2, COL4A3
